# valproic acid-1639

Organism: Homo sapiens
Source: Harmonizome dataset CMAP Signatures of Differentially Expressed Genes for Small Molecules
Set type: small molecule perturbation
Association: gene-small molecule associations by differential expression of gene following small molecule perturbation
Measurement: gene expression by microarray

Increased expression (99):
AHNAK2 AHR ARHGEF17 ARID3B ARTN ATP2C2 BCL11B BCL2L1 BICRA CARF CASP8 CAVIN1 CCDC28B CCHCR1 COL7A1 CYP1A2 DNMT3A EDRF1 EHBP1L1 EPOR FGF18 FH FILIP1L FSCN1 FUT4
FYN GNG4 GRIK5 GRSF1 GYG2 HBEGF HIP1 INPP4A KDM6A KDM7A KREMEN2 LAMB1 LPCAT4 LTBP1 MAP3K12 MAP3K2 MATCAP2 MFAP2 MICAL1 MLLT10 MTSS1 NDRG3 NKX3-1 NOX1 NR4A1
NR4A2 OGFR ORAI2 PCM1 PDGFB PDK4 PDPK1 PIP5K1A PITPNM1 PLA2G3 PLAUR PLK3 POLL PPP2R3A PRPH PTCH1 RAB11B RAB11FIP5 RAB14 RAB35 RAC3 RAPGEF5 RBM12 RCAN1 REEP1
RETREG1 RNF39 SLC25A21 SLC25A37 SMIM8 SPDEF STYK1 TAP1 TENT5C TMSB15A TNFSF9 TREX1 TRIM25 TSNAXIP1 TUBGCP3 VEGFA VGF WFDC2 WHRN WNT6 YY1 ZNF227 ZNF573 ZNF862

Decreased expression (98):
ACVR2B ACYP2 AEN AMFR ANP32A-IT1 APOD ARHGEF10L ATAD3A BCL2L2 CCDC9 CCNL2 CCT6B CEMIP2 CLCF1 CLN6 CLSPN CNNM4 CPTP CRABP1 CRY2 CTAGE9 DDX43 ECSIT EFNA3 ERN2
FAAP24 FBXW7 GBF1 GIT1 GUSBP3 HDAC4 IP6K2 IRF9 IRX5 JADE3 KDM5C KLHL36 LGALS3BP LHPP LSM14B MAP3K20 MAPK3 MBTPS2 METTL16 MON1B MYL5 MYO9A OGDH OR7E47P P2RY2
PARD6A PARG PARP16 PBLD PDZRN3 PES1 PP14571 PTPRU PYCR3 RASSF1 S100A4 SCUBE2 SH3GLB2 SLC25A23 SLC35C1 SLC35H1 SLC37A1 SLC9A2 SMG9 SMYD5 SNAI2 SNAPC2 SOX9 SREBF1 STEAP3
STEEP1 SYCP2 TBC1D17 TBL3 THAP7 THRAP3 TIMM50 TMEM183A TMEM184C TPCN1 TRABD TRMT2A TTC23 TUBA3D TUBGCP5 TUT1 UNC119 VEGFC XKR8 XPC ZMAT5 ZNF816 ZSCAN31
